Organism: Homo sapiens
Source: BioGRID ORCS
Library: Avana (CRISPRn, knockout, Cas9)
Format: Pool, positive selection
Genes scored: 1046
Analysis: STARS
Study: Blondel CJ (2016), PMID 27453484

Hits (1045):
SLC35C1, GMDS, ARID1A, STK11, SLC35A2, NCKAP1, MARK2, FUT4, SPTBN1, ZNF107, ACTL8, TLDC2, BLCAP, IGSF3, BCL6, GRK2, IER5L, KCNS1, EPB41, TNFAIP1, KMT2D, PUS7L, FKBP2, ARHGEF2, FAM20B,
HYCC1, COL20A1, SMARCC1, E2F8, OR4D9, TMEM151A, ALPI, SAG, TMEM258, DNM1, UGP2, LRRC17, DHCR7, KRTAP9-4, KRTAP9-3, H3C6, RHBDL1, HOXD10, CPSF7, PYGM, BRK1, FBXO24, CWF19L2, MED21, ZBTB47,
CYSLTR2, CFAP263, BEST1, IDI2, OR4C6, NCS1, ARMH2, GPALPP1, RALGAPB, KDELR2, RPSA, FBXO42, ADTRP, OR4C46, SLC22A10, SMARCAD1, SV2C, MUC5B, ZNF814, SLITRK6, MIDN, LRP11, SLC25A13, AIP, FXYD6,
MINDY4, IGFBP2, IGFBP1, CD163L1, SELENBP1, USB1, C20orf96, ZFP90, PDP1, SERINC2, RBM45, PAX5, PTEN, MMP7, ABI1, MOGAT3, HAPLN3, CHRM1, ACER1, SPTLC1, SPTAN1, C20orf202, CFAP300, SNTA1, NAPB,
OR1E1, C3AR1, WNT11, DHX29, NDST3, CAMKK1, MYSM1, LIPH, APOBEC2, SLC9A9, SMKR1, LRRC49, KRTAP5-5, MYO1D, OR4X2, NR1H3, GSK3B, SEMG1, IFNLR1, PREX2, PHLDA2, OR8K1, DDR1, FKBP4, OCLN,
PDE11A, SOX18, PGLYRP1, ARL14EP, GINS1, TBC1D19, NXT1, MYO1C, FITM2, OR5W2, SP8, ITCH, ARHGAP1, ADA, SBSN, FBXO30, FXYD6-FXYD2, ZBTB12, MFAP5, DDC, ZC4H2, COPS7B, TMEM131L, OR4D10, BCL7A,
ANKRD37, PTPN6, FZD3, SLC13A3, VAX1, CXCR3, DLAT, SYBU, RAB6B, OLIG2, ADIPOR1, ZNF565, ZNF34, SCGB2A2, HELT, ZBTB20, VNN2, CBLL1, FCSK, PCMTD2, MYPN, KRT28, TAL1, TSNAX, H2BC14,
ABHD11, MEP1A, TIPIN, SEC24B, GNA11, GALE, ST8SIA3, UGCG, SETDB2, ZSCAN5A, OCSTAMP, EIF2D, OLAH, COXFA4L3, MRS2, CXXC5, TESK1, CALHM3, NT5DC1, GYPB, MAFB, DPYSL2, CYFIP1, ZNF277, WASF2,
GLB1, SUCNR1, SGK2, ARL4A, HAMP, SLC46A2, FAM110B, RIC3, LRG1, EFHB, UBFD1, ZNF189, MS4A14, LRWD1, CCDC117, DLC1, POU2F3, EBP, CRCT1, MAP1LC3A, STRADA, TMEM89, MT2A, ARRDC3, ABCC12,
CLEC18C, RNF169, PPCS, SMARCE1, ORAI1, SMARCD2, RNF19B, TM4SF20, CFAP68, ZNF630, MAMDC2, GDPD4, GML, OR4K15, MINAR2, NDEL1, SERPINB10, DNAJC7, EFR3B, WFDC10B, C10orf126, HADH, SETD3, PLVAP, SRSF6,
SLFNL1, GPR135, MAP3K7, AURKB, TRIQK, MACROH2A1, KRTAP9-2, ZNF654, CELF1, KCNC2, PYCR1, KDM6B, PCDHB13, RAD52, RFPL3, DYNC1I2, SS18L1, PCDHA8, MMP2, GLUL, PCGF2, SMARCA4, PARP10, SMPD2, LMBR1,
CORO1B, RND3, FASTKD1, NUTM1, APOBEC1, ZGPAT, LINC01600, MCCC1, ZNF585A, MBD3L1, ACSL3, CYP4X1, RAB1B, UQCR11, UTS2R, TFPI2, ZNF680, OR9G1, ADPRH, ROBO4, LMO7, B4GALT1, KITLG, CRISP2, TSPAN18,
KCTD10, EXD3, RPS15A, F7, KRTAP10-10, GFRA4, ODC1, LRRC27, IARS1, NIPSNAP3B, ZNF555, CDC25A, PGA3, PGA4, PGA5, CDKN2C, MYO1F, OMG, CABLES1, MTPN, FOXJ2, NRP1, BIK, RAB6A, QTRT1,
SH2D4A, TMPRSS4, UBE3B, RIPPLY1, PLAGL2, GRK3, IFT52, CKLF, GPR84, ORMDL1, KRTAP9-7, SESN3, ATP23, TSSK6, ATAD3A, CBLN4, GAS2, ATP9B, KASH5, ARAF, HARBI1, SNRPN, MYBPC3, UPK3A, COL6A6,
A2ML1, CCDC85C, RUNDC3B, CSTL1, PSG4, DNAAF2, TEAD3, DOCK4, MFSD11, ARFGAP2, STX10, OR8J3, OR9Q2, CDKN2A, OR2W1, NBEAL1, TRIB3, ADCY5, DEFB123, DDO, GPATCH3, ACSM1, MTMR11, MTRES1, TTC19,
TP53INP2, HMG20A, CNGB1, BMPR1B, NDUFAF2, SHISA2, NLRP10, PIERCE2, JSRP1, CACNG2, PDHX, ZFYVE16, VOPP1, AKR1C4, OXCT1, NSUN6, ZNF98, FYN, IL18R1, ATP6V0B, RAB3D, CLDN8, GOLM2, RNF24, NME3,
SLC22A23, CERS6, PNLDC1, PLCXD1, EYS, CACNA1H, CHRM3, AMT, OLFML1, PPARGC1A, MCM3AP, ZNF429, PAWR, NRXN2, PHLDB2, PDLIM4, DYRK2, ANKRD27, LRMDA, SLC29A4, MACROD1, IKZF5, TENT5C, FSBP, RAMP1,
FAM53A, CRELD1, MLST8, PITX3, SAMHD1, SMARCAL1, FGFR1, HPS3, DNAH6, MAZ, MDK, FAM153A, FBLN7, DCUN1D3, PAMR1, RAB19, RWDD2B, SLC22A25, STEAP2, MKKS, RAC1, KLRD1, GLOD4, ABHD3, CD7,
TEX264, ACCSL, TRPM4, TICRR, ZNF623, SNRPE, WFDC13, CAPN14, CNTNAP4, RAP1B, SLC67A1-AS, HSPD1, SOCS6, YIF1A, SLC25A53, TJP3, PTPN13, CCBE1, IL13RA1, EPHB3, SLN, CFAP47, SGIP1, OAS3, VSTM2L,
WNT3A, MID1, TAGLN3, MLEC, AMPD1, KPNA2, KSR1, CIMIP2C, PIH1D2, CKLF-CMTM1, TMEM233, MS4A2, MAPKBP1, YWHAG, KIAA1671, MSN, ALOX15, SLC6A5, H4C3, SPANXA2, SPANXA1, FOSL1, IGF2BP2, ZNF594, AKR1C1,
SPACA7, APC, EIF1AY, STK31, ARHGEF9, PTPN9, GNAT3, CCR10, ARMC6, GABRG1, DPY30, PCM1, CCDC185, DNAH2, PTF1A, MAB21L1, ADCYAP1, LYPD2, PRAG1, CSMD3, C20orf173, CBR4, ATG2A, GNPTAB, OTP,
TRPM5, IL12RB1, RLIM, HP1BP3, IFI16, TLE6, GNL3L, OR5AN1, UROC1, DEFB106B, DEFB106A, LPIN3, IRX2, STIMATE, STIMATE-MUSTN1, GCDH, CST6, TCF3, TNR, CFB, KPNA5, KCTD20, SYT8, CACNA1I, FAM124A,
OR4C12, CORO6, COL9A3, XPOT, MYH9, CAPSL, PLEKHB1, MACF1, SPIN1, RAB3IL1, FKBP5, ZNF214, F10, SLC25A41, GLYATL2, MESP1, NELFE, GADL1, CCNA2, ADI1, ADGRG1, LRP6, SLC5A7, CRISPLD2, ACSM4,
SEMA4B, RNF144A, TP53I11, TALDO1, GRIN3B, SS18, LRRC18, PEX14, SCYL1, MGAT1, COA1, TXNDC8, RNF220, RPE65, ZHX1, CD5, LRRC4C, SEC14L1, ZNF695, CABP2, SVBP, SLC25A30, SAMD3, ABHD8, ABCA13,
MAPK8, ABTB2, GRM5, POLR1H, GSTA3, NTNG1, GEN1, NRBF2, BFAR, ADCY2, IL10, CSNK1G1, NKX2-4, SSH2, HSCB, CEP126, POLD4, RDH11, IP6K2, OR11H12, SCRT2, LRRD1, OR14J1, CHRM5, IL5RA,
GAL3ST3, CLDN2, IZUMO3, SYT7, DCAF8, LDLRAD1, LYPLA2, NABP2, SPANXN4, GP6, HSD3B2, IRAK1BP1, GIMAP4, PTGDR2, PHKG1, IL12B, CHRNB1, TMEM165, AK2, DYRK4, CD82, ZNF385D, DNAJC25, PACRG, LSMEM1,
ALKBH3, ADGRL3, SPRY2, IP6K3, HES3, OC90, CBLIF, PROS1, COG6, HOXA6, TEKTL1, PCDHB3, CD200R1L, GSDME, AMMECR1, ARID1B, AP3S2, GRK4, RSF1, OMP, AKR1C2, TXNDC5, SMARCC2, GPR151, PRR23D2,
PRR23D1, MARK3, CTSF, ADAM33, P4HA3, RPL15, IFRD1, CCDC178, FXYD4, TEKTIP1, PID1, SUSD5, TFF2, WT1, MMP20, FBXL13, UBE2R2, ATP5MGL, BAG1, CDH22, FGL1, TTLL9, BCL2L10, DEFB1, QRICH1,
LRTM1, OR13J1, MYO1A, PDPR, CAMK2B, PPDPF, ANKRD33, AMBRA1, SERTM1, CCDC85B, CX3CL1, HSF5, MEIOC, CD248, ZNF684, CXCL6, DAXX, GGNBP2, CACYBP, MS4A4A, DIP2B, GCNT2, VGLL2, RAB17, FGF4,
LMOD2, CD2AP, DCD, MARCHF7, DUSP13B, FAM149A, TTC9, PLS1, LGR4, RIOX2, CAP2, RD3L, RANBP6, ORMDL3, ZNF782, TTYH1, SLC3A2, XKR7, UCMA, ACTR3B, KCNG2, NTRK3, FZD4, C1QL3, SNRPC,
C2CD3, GNMT, PRR21, SLC12A3, SF3B3, LRTM2, KICS2, MBLAC1, SCP2D1, TRIM51FP, NTN1, SERPINI2, RIMS2, VEGFB, ZDHHC5, FAM78A, FMO1, ARL13B, KRT81, IMP3, PIP4K2B, SLC25A27, COL4A2, OR52N5, TRDN,
GGT7, RNF113A, ZNF736, MDGA1, TOP2A, SAP25, NCR2, AAMDC, OR10W1, PANX1, NOL4L, GDPD1, BCAS4, NDC80, NXNL1, FAHD1, SWAP70, SAP18, IL12RB2, NEDD9, ZNF341, MUC15, G3BP2, IL17B, FBXL5,
OR5B3, FPGS, GAPT, TNFRSF17, HCFC2, RAB30, KCNQ1, GNE, SLCO6A1, LYPD1, SLC2A4, SYPL1, F2R, IL13RA2, UBAP2L, RREB1, C17orf58, NCOA3, MUS81, PSAPL1, SLC12A5, ZFP36L1, ABCG8, SYT2, RBMS3,
DEUP1, PRAMEF1, FAM184B, CBS, BAK1, CCDC97, ZC3H12C, RPL18A, ARHGEF19, NFATC2IP, KLHL11, C18orf63, SYCP1, ARHGAP26, HOXA13, MPPED1, ACTL10, ANK3, KMT5C, CYP11B1, STX1A, LBHD1, APBA3, SPANXB1, KMT5B,
CCDC157, AMER3, PCDHA7, CD38, PRRX2, RPRM, OVCA2, SERPING1, TYW2, TMCO4, DST, ZNF41, HDDC3, IL26, LHCGR, LMO1, WARS2, MEOX2, SLC4A2, SGCZ, TTBK2, UBE2D2, ETV1, ASH1L, PTGR2,
PITX1, PANK1, CEP112, GNAI3, EPO, OR6Q1, SUN3, SLC13A5, NBPF10, ATP7A, LSS, WDR13, DOLPP1, BPIFA2, ANKRD29, GABRQ, SH3YL1, MOV10, TSPAN2, SPATC1L, EXD2, TM4SF5, NEK4, HPF1, RHEBL1,
SLC1A6, RCN2, PACS1, MAJIN, PAX1, LGALS9C, IWS1, LTB, PPP2R2B, AGAP1, CCR2, UGT2B28, OR1D5, PRR32, DAB2, KCTD14, SOX13, TMEM156, L3MBTL2, IL17REL, CABP5, TCEAL7, PRLH, LPCAT1, CTSW,
CHST10, CCR7, GCNT3, B4GALNT1, LRRC3C, OR10A6, PRDM11, OR4M2, ACOT6, BNC2, SLC68A1, OR2D2, PDE3A, MEGF8, KRT75, CENPP, OR11H1, NUF2, RFX8, ALG10B, EHD4, PPL, C1QTNF4, ST6GALNAC6, TRIM7,
GRPEL1, SNX14, GUCA2A, CMC1, MAGOHB, SHF, MED31, SCLY, EGLN1, BCL2L14, LAMTOR2, FDX1, SCT, HOXB3, BTBD17, KIR2DL4, SACS, THRSP, LTB4R2, CEP135, MIR1-1HG, FKRP, STAP1, HES6, CSMD1,
F2RL1, TTC12, MGAT5B, USP17L2, HOXD3, SKIL, ENOPH1, IL1B, GPR176, ARMCX3, P2RX3, STARD4, KLC3, DNAJC28, TMED3, PLCB3, TTC21B, OR10G8, GMFG, PLEKHA3, IFT74, ZMYM3, SPEM2, GOLGA3, PABIR1,
MYOD1, RGPD4, AARSD1, ZNF624, ZNF20, HJURP, MRPL54, RHOD, CSE1L, OPRL1, SYT17, ZNF780A, TSPAN3, FCRL2, DTX4, BTN2A2, ZNF845, SHCBP1, PCNX1, MYO15A, DIAPH3, TTC29, MICOS10, DDB2, MTRFR,
ANKRD16, GLRX, SLC4A11, ILKAP, MS4A6A, MAP4K4, SLC25A19, RDH8, CPNE4, RALB, CDC16, TLR5, POU1F1, GREB1, CBX1, PPP1R14B, GYPE, SPANXD, S100A7A, LY6G6F

Screen: Increased resistance to toxin in HT-29, V. parahaemolyticus with active T3SS2
Phenotypic readout: cell proliferation|HT-29 cells were exposed to the gram-negative marine bacterium V. parahaemolyticus which usually expresses two type III secretion systems: T3SS1 and T3SS2. In this screen T3SS1 has been inactivated and only T3SS2 is functional. Cells were screened for gene knock-outs that conferred resistance to T3SS2 induced toxicity.|This screen is one of two biological replicates from this paper (screen 3 and 4 are replicates)
Cells: HT-29 (Colonic Adenocarcinoma Cell Line)
Setup: Toxin Exposure, 3 Hours, V. parahaemolyticus with active T3SS2
Phenotype: response to toxin
